Set: LJP009 A375 24H-MGCD-265-10
Species: Homo sapiens
Database: Enrichr library LINCS L1000 Chem Pert
Set type: genes differentially expressed after treatment with a drug or compound
Resource: https://clue.io/

Up-regulated or higher (66):
ADD3, ANKMY2, BBLN, BEX4, BZW2, C1orf54, CFB, COBL, CYBA, DHRS7, DNAJB6, EFNB2, EIF5A, ENO2, FADS1, FXYD5, GLRX, GREM1, HMG20B, HMGA1, HMGCS1, HTATIP2, IFT57, IGF2BP3, KRT19,
MDK, ME1, MGP, MTUS1, MVP, MXRA5, MYO6, NIPSNAP1, NUPR1, OPHN1, OPTN, PAIP1, PHKB, PHYH, PON2, PRAF2, PROM1, PSME1, PTGS1, RABGAP1L, RHOV, S100A4, S100P, SELENOW, SERPINB9,
SOX9, SPAG4, SYT1, TFAP2A, TOX, TPBG, TRIM2, TSPAN13, TSPAN31, TUBA1A, VPS28, WASHC3, XK, YPEL5, ZSCAN18, ZW10

Down-regulated or lower (43):
- ALDH1A3 (aldehyde dehydrogenase 1 family member A3)
- AQP3 (aquaporin 3 (Gill blood group))
- BCHE (butyrylcholinesterase)
- CA12 (carbonic anhydrase 12)
- CADM1 (cell adhesion molecule 1)
- CCND2 (cyclin D2)
- CDC25A (cell division cycle 25A)
- CSTA (cystatin A)
- CTSH (cathepsin H)
- DST (dystonin)
- EPHA3 (EPH receptor A3)
- FCER1A (Fc epsilon receptor Ia)
- G3BP1 (G3BP stress granule assembly factor 1)
- GMPR (guanosine monophosphate reductase)
- GZMB (granzyme B)
- HOPX (HOP homeobox)
- IGF1R (insulin like growth factor 1 receptor)
- IGHD (immunoglobulin heavy constant delta)
- IGHM (immunoglobulin heavy constant mu)
- IGL (immunoglobulin lambda locus)
- IL7R (interleukin 7 receptor)
- KCNE4 (potassium voltage-gated channel subfamily E regulatory subunit 4)
- KRT14 (keratin 14)
- KRT5 (keratin 5)
- MALT1 (MALT1 paracaspase)
- MATN2 (matrilin 2)
- MELK (maternal embryonic leucine zipper kinase)
- MSMB (microseminoprotein beta)
- NEDD4L (NEDD4 like E3 ubiquitin protein ligase)
- NFIB (nuclear factor I B)
- P3H2 (prolyl 3-hydroxylase 2)
- POSTN (periostin)
- QKI (QKI, KH domain containing RNA binding)
- S100A2 (S100 calcium binding protein A2)
- SDC2 (syndecan 2)
- SEMA3C (semaphorin 3C)
- SLC5A3 (solute carrier family 5 member 3)
- TCL1A (TCL1 family AKT coactivator A)
- TOP2A (DNA topoisomerase II alpha)
- TPM1 (tropomyosin 1)
- USP1 (ubiquitin specific peptidase 1)
- VGLL4 (vestigial like family member 4)
- ZMYM2 (zinc finger MYM-type containing 2)
